CCT-244747
Homo sapiens, Harmonizome dataset LINCS L1000 CMAP Chemical Perturbation Consensus Signatures

Set type: small molecule perturbation
Association: gene-small molecule associations by differential expression of gene following small molecule perturbation
Measurement: gene expression by L1000 assay

Increased expression (7):
E2F2, RELB, CHAC1, DDB2, HS2ST1, LSM5, RASGRP3

Decreased expression (5):
- RPS4Y1 (ribosomal protein S4 Y-linked 1)
- EPHB2 (EPH receptor B2)
- SLIT2 (slit guidance ligand 2)
- FIS1 (fission, mitochondrial 1)
- XPO7 (exportin 7)
